# vidarabine-5850

Organism: Homo sapiens
Source: Harmonizome dataset CMAP Signatures of Differentially Expressed Genes for Small Molecules
Set type: small molecule perturbation
Association: gene-small molecule associations by differential expression of gene following small molecule perturbation
Measurement: gene expression by microarray

Increased expression (98):
TTC38 KDM5C WWP2 MTNAP1 DPY19L1 DLX2 BAHCC1 OSBPL10 ST3GAL4 HCFC1 ASAP3 REEP1 TLE4 ELP6 C19orf73 PLEKHS1 CCNE2 ICOSLG IGHA1 SLC1A4 SREBF2 PMS2P2 GNA14 METTL16 ULBP1
CCNO SIX2 CDKN1C TONSL MTA1 CREM MAP3K5 DPF1 IL1RN IKZF5 TACC1 LPA TLR2 MYOZ1 KIAA0040 TLN2 EMC3 PIERCE1 PASK GBP1 PRKAR1B LMAN1 FRS3 DNAJB12 BEX1
SLC4A3 RPP25 RFXAP ZNF529 SSX1 TXNRD3 CPEB1 CCNE1 MAP2K7 PLXND1 DBF4B ANKRD1 HFE FBLN1 OVOL1 SSBP2 EIF4G2 SRSF1 NOL10 BTRC PTPRD SYNGR1 TIMM50 PCSK7 PNLIPRP2
RGS17 SIX3 SAMSN1 AHNAK MANBA GLS2 KYNU KCNJ1 RGS4 ODAD2 IGFBP5 CA5B C2CD2L KRT33A TRD CCNG2 IFNA16 RHPN1-AS1 CORO2B P2RY6 UPF3A MAF CCKAR

Decreased expression (99):
ACADSB, ADAM15, ADRM1, ARL6IP1, ATP13A2, AURKA, BAK1, BTBD2, C6orf47, CCNT1, CDK9, CENPA, CENPE, CENPF, CEP70, CERT1, CHD8, CNN2, DEPDC1, DHRS2, DHX38, DLGAP5, DNAJC1, DNMBP, DYNC1I1,
EFNA3, EVPL, FAAP24, FGF13, FOXC1, GLCE, GNAZ, GPALPP1, GRINA, GRPR, H1-0, H1-10, H1-4, H2AC25, H2AC8, H4C3, HECTD3, HELZ, HMOX1, HOXB9, IFT54, KATNIP, KIF18A, KLHL26, LRP3,
LYPD3, MAD1L1, MAP9, METTL25B, MEX3C, NDE1, NHEJ1, NPFFR1, NPM3, NRSN2, NXPE3, OSGEPL1, PGCKA1, PHACTR4, PIP4K2B, PKN1, PLK1, POLD4, PROSER1, PSPC1, RAB11FIP1, RAD54L2, RBM41, REEP4, RETREG3,
RNF121, RNF122, RNF19A, RPL13P5, RPS17P5, SCN1B, SERTAD3, SIK1, SLC35G2, SLC39A7, SLC67A1, SUZ12P1, TAGLN3, TCTN1, TGIF1, TOP2A, TRAF6, TROAP, TSPAN1, TUBGCP5, VPS33A, ZNF254, ZNF862, ZNHIT2
